Gene set: niclosamide-1498
Species: Homo sapiens
Database: Harmonizome dataset CMAP Signatures of Differentially Expressed Genes for Small Molecules
Set type: small molecule perturbation
Association: gene-small molecule associations by differential expression of gene following small molecule perturbation
Measurement: gene expression by microarray

Increased expression (100):
SLC1A4 GTPBP2 DNAL4 LPIN1 TMEM209 SCAPER ETV5 TRIB3 MKNK2 PSPH SLC7A11 PLA2G3 SAMD4A CEBPB DDIT4 ULK1 PNRC1 VEGFA CYP1A1 INSIG1 CHAC1 VLDLR GADD45A SLC25A36 CEBPG
HMGCR CYP1B1 NFAT5 APBA3 KLF6 IFI6 SIAH1 HMOX1 ZFP36L2 GRB7 ZNF821 NEAT1 CARS1 GPR87 CDC42EP1 MSMO1 CD55 PARP16 SLC43A1 MNT PHGDH ST3GAL5 HERPUD1 ARHGEF2 PCDH9
BRAP LZTS3 ATF3 AMOTL2 ZNF446 HSPA13 MAFF MYO1E MYC CDHR2 RAB9A HBEGF NUPR1 IFIT1 SH3BP2 S100P TES NFIL3 CCNG2 YPEL5 N4BP2L2 BHLHE40 PIP5K1A RNF41 ADPRM
BTG1 PLEKHF1 PPP1R15A KLF9 TSC22D3 NEDD9 INHBE DDIT3 HBP1 PER1 DUSP4 KLHL24 KDM4A ASNS EGR1 SOX4 RELB LDLR PCK2 SRCAP KLF11 IL21R SMAD3 DLX2 AREG

Decreased expression (99):
- MCC (MCC regulator of Wnt signaling pathway)
- ACKR3 (atypical chemokine receptor 3)
- MAP9 (microtubule associated protein 9)
- CHST10 (carbohydrate sulfotransferase 10)
- PYCR3 (pyrroline-5-carboxylate reductase 3)
- ATAD5 (ATPase family AAA domain containing 5)
- VGF (VGF nerve growth factor inducible)
- SFT2D2 (SFT2 domain containing 2)
- RIBC2 (RIB43A domain with coiled-coils 2)
- GABRB2 (gamma-aminobutyric acid type A receptor subunit beta2)
- NAP1L2 (nucleosome assembly protein 1 like 2)
- FEN1 (flap structure-specific endonuclease 1)
- RBM14 (RNA binding motif protein 14)
- AGPAT5 (1-acylglycerol-3-phosphate O-acyltransferase 5)
- ZNF35 (zinc finger protein 35)
- IGFBP6 (insulin like growth factor binding protein 6)
- GHR (growth hormone receptor)
- TRMT13 (tRNA methyltransferase 13)
- ARB2A (ARB2 cotranscriptional regulator A)
- GNAZ (G protein subunit alpha z)
- HSPA2 (heat shock protein family A (Hsp70) member 2)
- SLC16A6 (solute carrier family 16 member 6)
- IL22 (interleukin 22)
- CA2 (carbonic anhydrase 2)
- TPCN1 (two pore segment channel 1)
- POP1 (POP1 ribonuclease P/MRP subunit)
- KCNN4 (potassium calcium-activated channel subfamily N member 4)
- GINS3 (GINS complex subunit 3)
- THNSL1 (threonine synthase like 1)
- LOC730101 (uncharacterized LOC730101)
- CNGB3 (cyclic nucleotide gated channel subunit beta 3)
- ZNF443 (zinc finger protein 443)
- LRP2 (LDL receptor related protein 2)
- XK (X-linked Kx blood group antigen, Kell and VPS13A binding protein)
- P2RY6 (pyrimidinergic receptor P2Y6)
- EGLN3 (egl-9 family hypoxia inducible factor 3)
- GPR19 (G protein-coupled receptor 19)
- ZBTB48 (zinc finger and BTB domain containing 48)
- GNG4 (G protein subunit gamma 4)
- SUZ12P1 (SUZ12 pseudogene 1)
- NPY1R (neuropeptide Y receptor Y1)
- CD302 (CD302 molecule)
- INCENP (inner centromere protein)
- SUV39H2 (SUV39H2 histone lysine methyltransferase)
- SMCO4 (single-pass membrane protein with coiled-coil domains 4)
- DTL (denticleless E3 ubiquitin protein ligase adapter)
- LOC100287590
- PRR15L (proline rich 15 like)
- RBM12 (RNA binding motif protein 12)
- LIN7A (lin-7 cell polarity scaffold A)
- PCOLCE2 (procollagen C-endopeptidase enhancer 2)
- PROCR (protein C receptor)
- B4GALT2 (beta-1,4-galactosyltransferase 2)
- ACTR8 (actin related protein 8)
- PPP1R10 (protein phosphatase 1 regulatory subunit 10)
- TRMU (tRNA mitochondrial 2-thiouridylase)
- DCAF17 (DDB1 and CUL4 associated factor 17)
- GJA1 (gap junction protein alpha 1)
- CFD (complement factor D)
- PPP1R3C (protein phosphatase 1 regulatory subunit 3C)
- CCDC15 (coiled-coil domain containing 15)
- CBR3 (carbonyl reductase 3)
- RNF25 (ring finger protein 25)
- ITPKB (inositol-trisphosphate 3-kinase B)
- FAN1 (FANCD2 and FANCI associated nuclease 1)
- NOD1 (nucleotide binding oligomerization domain containing 1)
- TUBA4A (tubulin alpha 4a)
- LOC390998
- DGAT1 (diacylglycerol O-acyltransferase 1)
- CCNE2 (cyclin E2)
- METTL16 (methyltransferase 16, RNA N6-adenosine)
- KLHL21 (kelch like family member 21)
- WFS1 (wolframin ER transmembrane glycoprotein)
- BRINP3 (BMP/retinoic acid inducible neural specific 3)
- RPAP1 (RNA polymerase II associated protein 1)
- BMP4 (bone morphogenetic protein 4)
- HSPA1L (heat shock protein family A (Hsp70) member 1 like)
- TCTN2 (tectonic family member 2)
- ALOX12P2 (arachidonate 12-lipoxygenase pseudogene 2)
- GRWD1 (glutamate rich WD repeat containing 1)
- NALF2 (NALCN channel auxiliary factor 2)
- RECQL4 (RecQ like helicase 4)
- ATP7B (ATPase copper transporting beta)
- PARD6A (par-6 family cell polarity regulator alpha)
- BCL11B (BCL11 transcription factor B)
- PDZD8 (PDZ domain containing 8)
- HSPA1A (heat shock protein family A (Hsp70) member 1A)
- SLC46A3 (solute carrier family 46 member 3)
- ALG12 (ALG12 alpha-1,6-mannosyltransferase)
- GRTP1 (growth hormone regulated TBC protein 1)
- ERCC6L (ERCC excision repair 6 like DNA helicase)
- SGK1 (serum/glucocorticoid regulated kinase 1)
- PUS7L (pseudouridine synthase 7 like)
- MTERF1 (mitochondrial transcription termination factor 1)
- ZNF562 (zinc finger protein 562)
- ORC1 (origin recognition complex subunit 1)
- SP1 (Sp1 transcription factor)
- CEBPA (CCAAT enhancer binding protein alpha)
- CCNE1 (cyclin E1)
